# loperamide-4672

Organism: Homo sapiens
Source: Harmonizome dataset CMAP Signatures of Differentially Expressed Genes for Small Molecules
Set type: small molecule perturbation
Association: gene-small molecule associations by differential expression of gene following small molecule perturbation
Measurement: gene expression by microarray

Increased expression (99):
- ADAM8 (ADAM metallopeptidase domain 8)
- AKAP8L (A-kinase anchoring protein 8 like)
- ALOX5AP (arachidonate 5-lipoxygenase activating protein)
- APOE (apolipoprotein E)
- ARHGEF16 (Rho guanine nucleotide exchange factor 16)
- ATG10 (autophagy related 10)
- BBC3 (BCL2 binding component 3)
- CACNB1 (calcium voltage-gated channel auxiliary subunit beta 1)
- CACYBP (calcyclin binding protein)
- CCL18 (C-C motif chemokine ligand 18)
- CCL27 (C-C motif chemokine ligand 27)
- CCNG2 (cyclin G2)
- CHAC1 (ChaC glutathione specific gamma-glutamylcyclotransferase 1)
- CIZ1 (CDKN1A interacting zinc finger protein 1)
- CLTA (clathrin light chain A)
- CNNM2 (cyclin and CBS domain divalent metal cation transport mediator 2)
- CNTN5 (contactin 5)
- CRELD1 (CRELD disulfide isomerase 1)
- DDIT3 (DNA damage inducible transcript 3)
- DENND3 (DENN domain containing 3)
- DGKA (diacylglycerol kinase alpha)
- DNAI7 (dynein axonemal intermediate chain 7)
- DNAJB12 (DnaJ heat shock protein family (Hsp40) member B12)
- DNAJB9 (DnaJ heat shock protein family (Hsp40) member B9)
- DPYSL4 (dihydropyrimidinase like 4)
- E2F4 (E2F transcription factor 4)
- ELOVL2 (ELOVL fatty acid elongase 2)
- ERBB4 (erb-b2 receptor tyrosine kinase 4)
- ERN2 (endoplasmic reticulum to nucleus signaling 2)
- EXOC7 (exocyst complex component 7)
- FBXO22 (F-box protein 22)
- FUS (FUS DNA/RNA binding protein)
- FZR1 (fizzy and cell division cycle 20 related 1)
- GIMAP6 (GTPase, IMAP family member 6)
- GNAQ (G protein subunit alpha q)
- GP5 (glycoprotein V platelet)
- GRIA3 (glutamate ionotropic receptor AMPA type subunit 3)
- HERPUD1 (homocysteine inducible ER protein with ubiquitin like domain 1)
- HLA-DOA (major histocompatibility complex, class II, DO alpha)
- HMOX1 (heme oxygenase 1)
- HS3ST2 (heparan sulfate-glucosamine 3-sulfotransferase 2)
- HTR1E (5-hydroxytryptamine receptor 1E)
- HUWE1 (HECT, UBA and WWE domain containing E3 ubiquitin protein ligase 1)
- HYAL1 (hyaluronidase 1)
- IFT27 (intraflagellar transport 27)
- IL1R1 (interleukin 1 receptor type 1)
- IL2 (interleukin 2)
- INSIG1 (insulin induced gene 1)
- ITGB4 (integrin subunit beta 4)
- ITGB8 (integrin subunit beta 8)
- KDM7A (lysine demethylase 7A)
- KIAA0040 (KIAA0040)
- KLF4 (KLF transcription factor 4)
- KLHL24 (kelch like family member 24)
- LAIR1 (leukocyte associated immunoglobulin like receptor 1)
- LDLR (low density lipoprotein receptor)
- LIPG (lipase G, endothelial type)
- LPIN1 (lipin 1)
- MAP2K7 (mitogen-activated protein kinase kinase 7)
- MEG3 (maternally expressed 3)
- MGAM (maltase-glucoamylase)
- MINDY2 (MINDY lysine 48 deubiquitinase 2)
- MT1M (metallothionein 1M)
- MTHFR (methylenetetrahydrofolate reductase)
- MYH14 (myosin heavy chain 14)
- MYO7A (myosin VIIA)
- NDOR1 (NADPH dependent diflavin oxidoreductase 1)
- NUPR1 (nuclear protein 1, transcriptional regulator)
- OR7E47P (olfactory receptor family 7 subfamily E member 47 pseudogene)
- PPIAL4A (peptidylprolyl isomerase A like 4A)
- PPP4R4 (protein phosphatase 4 regulatory subunit 4)
- PTGER3 (prostaglandin E receptor 3)
- RECQL5 (RecQ like helicase 5)
- RGS4 (regulator of G protein signaling 4)
- SAMD4A (sterile alpha motif domain containing 4A)
- SCN11A (sodium voltage-gated channel alpha subunit 11)
- SDHD (succinate dehydrogenase complex subunit D)
- SEC14L4 (SEC14 like lipid binding 4)
- SEMA3B (semaphorin 3B)
- SGCD (sarcoglycan delta)
- SLC7A11 (solute carrier family 7 member 11)
- SMAD4 (SMAD family member 4)
- SQSTM1 (sequestosome 1)
- STC2 (stanniocalcin 2)
- STX7 (syntaxin 7)
- TAF1C (TATA-box binding protein associated factor, RNA polymerase I subunit C)
- THPO (thrombopoietin)
- TLK1 (tousled like kinase 1)
- TMPRSS2 (transmembrane serine protease 2)
- TNFRSF25 (TNF receptor superfamily member 25)
- TOM1 (target of myb1 membrane trafficking protein)
- TRIB3 (tribbles pseudokinase 3)
- TRIM29 (tripartite motif containing 29)
- TTLL4 (tubulin tyrosine ligase like 4)
- WNT2B (Wnt family member 2B)
- YIPF2 (Yip1 domain family member 2)
- ZBTB20 (zinc finger and BTB domain containing 20)
- ZFHX2 (zinc finger homeobox 2)
- ZNF391 (zinc finger protein 391)

Decreased expression (96):
- A4GALT (alpha 1,4-galactosyltransferase (P1PK blood group))
- AEN (apoptosis enhancing nuclease)
- ANOS1 (anosmin 1)
- ARL14 (ARF like GTPase 14)
- ATP1A3 (ATPase Na+/K+ transporting subunit alpha 3)
- B3GALT4 (beta-1,3-galactosyltransferase 4)
- BEND5 (BEN domain containing 5)
- C11orf71 (chromosome 11 open reading frame 71)
- C9orf40 (chromosome 9 open reading frame 40)
- CAMKMT (calmodulin-lysine N-methyltransferase)
- CCP110 (centriolar coiled-coil protein 110)
- CHST11 (carbohydrate sulfotransferase 11)
- CLCN5 (Cl-/H+ antiporter 5)
- CYP2J2 (cytochrome P450 family 2 subfamily J member 2)
- CYSLTR1 (cysteinyl leukotriene receptor 1)
- DDN (dendrin)
- DEPTOR (DEP domain containing MTOR interacting protein)
- DNAAF11 (dynein axonemal assembly factor 11)
- EAF2 (ELL associated factor 2)
- EN2 (engrailed homeobox 2)
- EYA4 (EYA transcriptional coactivator and phosphatase 4)
- FBXL7 (F-box and leucine rich repeat protein 7)
- FBXO31 (F-box protein 31)
- FKBP1B (FKBP prolyl isomerase 1B)
- FMO4 (flavin containing dimethylaniline monoxygenase 4)
- FRMPD1 (FERM and PDZ domain containing 1)
- GABRA2 (gamma-aminobutyric acid type A receptor subunit alpha2)
- GLDC (glycine decarboxylase)
- GPX2 (glutathione peroxidase 2)
- GTF2A1 (general transcription factor IIA subunit 1)
- H2AC15 (H2A clustered histone 15)
- H2BC17 (H2B clustered histone 17)
- H3C1 (H3 clustered histone 1)
- HAS2 (hyaluronan synthase 2)
- HDAC7 (histone deacetylase 7)
- HSPA1L (heat shock protein family A (Hsp70) member 1 like)
- IFI44L (interferon induced protein 44 like)
- IFI6 (interferon alpha inducible protein 6)
- IFT54 (intraflagellar transport 54)
- IL20RA (interleukin 20 receptor subunit alpha)
- IL7R (interleukin 7 receptor)
- KHDRBS2 (KH RNA binding domain containing, signal transduction associated 2)
- KIFC1 (kinesin family member C1)
- KLHL25 (kelch like family member 25)
- KRT34 (keratin 34)
- LOC730101 (uncharacterized LOC730101)
- LTC4S (leukotriene C4 synthase)
- MDFI (MyoD family inhibitor)
- METTL1 (methyltransferase 1, tRNA methylguanosine)
- MN1 (MN1 proto-oncogene, transcriptional regulator)
- MRPL41 (mitochondrial ribosomal protein L41)
- MYOZ3 (myozenin 3)
- NDP (norrin cystine knot growth factor NDP)
- NLK (nemo like kinase)
- OR2F1 (olfactory receptor family 2 subfamily F member 1)
- PACS1 (phosphofurin acidic cluster sorting protein 1)
- PADI1 (peptidyl arginine deiminase 1)
- PCOTH (prostate and testis expressed opposite C1QTNF9B and MIPEP)
- PDE6B (phosphodiesterase 6B)
- PITPNM1 (phosphatidylinositol transfer protein membrane associated 1)
- PLEKHB1 (pleckstrin homology domain containing B1)
- POLH (DNA polymerase eta)
- POLR1G (RNA polymerase I subunit G)
- POM121 (POM121 transmembrane nucleoporin)
- PPP4R3B (protein phosphatase 4 regulatory subunit 3B)
- PRB3 (proline rich protein BstNI subfamily 3)
- PRR15L (proline rich 15 like)
- PTPRS (protein tyrosine phosphatase receptor type S)
- RAB3A (RAB3A, member RAS oncogene family)
- RAPGEFL1 (Rap guanine nucleotide exchange factor like 1)
- RIBC2 (RIB43A domain with coiled-coils 2)
- RTL10 (retrotransposon Gag like 10)
- SLC35F6 (solute carrier family 35 member F6)
- SNAPC2 (small nuclear RNA activating complex polypeptide 2)
- SPTBN2 (spectrin beta, non-erythrocytic 2)
- STAB2 (stabilin 2)
- STAC (SH3 and cysteine rich domain)
- STRN (striatin)
- TINAGL1 (tubulointerstitial nephritis antigen like 1)
- TMEM121 (transmembrane protein 121)
- TMSB15A (thymosin beta 15A)
- TNFRSF8 (TNF receptor superfamily member 8)
- TRNAU1AP (tRNA selenocysteine 1 associated protein 1)
- TSNAXIP1 (translin associated factor X interacting protein 1)
- TTLL1 (TTL family tubulin polyglutamylase complex subunit L1)
- TUBA3C (tubulin alpha 3c)
- TUBA4B (tubulin alpha 4b)
- WDR3 (WD repeat domain 3)
- WNT7A (Wnt family member 7A)
- ZBTB39 (zinc finger and BTB domain containing 39)
- ZNF222 (zinc finger protein 222)
- ZNF239 (zinc finger protein 239)
- ZNF446 (zinc finger protein 446)
- ZNF480 (zinc finger protein 480)
- ZNF770 (zinc finger protein 770)
- ZSCAN2 (zinc finger and SCAN domain containing 2)
